LJP008 MCF7 24H-tanespimycin-10
Homo sapiens, Enrichr library LINCS L1000 Chem Pert

Set type: genes differentially expressed after treatment with a drug or compound
Resource: https://clue.io/

Up-regulated or higher (163):
ABHD4, ACKR3, ADAM10, ADI1, ALCAM, ANXA3, AOC1, APOD, AQP1, ARHGEF3, ARL6IP5, ARMCX1, ATP1B1, ATP2C1, AURKA, AZU1, BNIP3L, BTG1, CANX, CASP7, CCNG1, CCNG2, CDH3, CDK19, CEMIP2,
CITED2, CKM, CMAHP, COL4A3, COX7A1, CRYAB, CXCR4, CYFIP2, DAB2, DDIT4, DDX17, DDX3Y, DNAJB1, DRAM1, EIF1AY, ELANE, ELF1, EPAS1, EPCAM, ERBB2, ERBB4, FADS1, FN1, FNBP1, FOXO4,
FTH1, FXR1, FXYD2, GABARAPL1, GBE1, GDF15, GLRX, GPX3, GSN, GSTM3, HBD, HMGCS1, HMGN3, HSD17B11, HSP90B1, HSPA1A, HSPA6, HSPA8, HSPD1, HSPH1, HTATIP2, IGFBP3, ITGB5, KDM5D, KLHL24,
KRT19, LGALS1, LOC100272216, LPGAT1, LTBP1, MAOA, MARCHF8, MB, MFAP5, MID1, MLLT11, MMP12, MMP7, MXI1, MYBPC1, MYL1, MYL2, MYO6, MYOT, NDRG1, NEDD4L, NFAT5, NINL, NNT, NT5E,
OSR2, P4HA1, P4HA2, PDCD4, PDIA3, PER1, PERP, PFKM, PIK3R3, PLA1A, PRG2, PSAP, PTP4A1, QPRT, RANBP2, RAP1GAP, RARRES1, RGCC, RGS2, RHOB, RNASE1, RPS4Y1, RTN3, S100A4, S100A6,
S100P, SAT1, SC5D, SECISBP2L, SELENOP, SF3B1, SGK1, SIKE1, SLC2A3, SLC39A4, SLC39A6, SLC3A1, SLC9D1, SNX6, SPEN, SPTBN1, SQSTM1, ST13, STK26, STOM, SYNE3, TIMP1, TNNC1, TNNC2, TRAK2,
TSC22D1, TSC22D3, TTN, TXNIP, UBXN7, USP47, VAV3, VTCN1, WASL, WFDC2, WIPI1, WSB1, ZMAT3

Down-regulated or lower (118):
- ADISSP (adipose secreted signaling protein)
- AGT (angiotensinogen)
- AMDHD2 (amidohydrolase domain containing 2)
- ANXA1 (annexin A1)
- ANXA10 (annexin A10)
- APRT (adenine phosphoribosyltransferase)
- ARHGDIA (Rho GDP dissociation inhibitor alpha)
- BCAT1 (branched chain amino acid transaminase 1)
- BHLHE41 (basic helix-loop-helix family member e41)
- C6orf62 (chromosome 6 open reading frame 62)
- CCDC85B (coiled-coil domain containing 85B)
- CD320 (CD320 molecule)
- CD34 (CD34 molecule)
- CDCA4 (cell division cycle associated 4)
- CENPU (centromere protein U)
- CKLF (chemokine like factor)
- COL1A1 (collagen type I alpha 1 chain)
- CSTA (cystatin A)
- CTPS1 (CTP synthase 1)
- DPH2 (diphthamide biosynthesis 2)
- DPYSL3 (dihydropyrimidinase like 3)
- EDNRA (endothelin receptor type A)
- EIF1AX (eukaryotic translation initiation factor 1A X-linked)
- EIF2S1 (eukaryotic translation initiation factor 2 subunit alpha)
- EIF4A1 (eukaryotic translation initiation factor 4A1)
- EIF4EBP1 (eukaryotic translation initiation factor 4E binding protein 1)
- EIF5 (eukaryotic translation initiation factor 5)
- EIF5A (eukaryotic translation initiation factor 5A)
- ELK3 (ETS transcription factor ELK3)
- EREG (epiregulin)
- EXOSC2 (exosome component 2)
- FABP5 (fatty acid binding protein 5)
- FGFR3 (fibroblast growth factor receptor 3)
- FKBP11 (FKBP prolyl isomerase 11)
- FLAD1 (flavin adenine dinucleotide synthetase 1)
- GAP43 (growth associated protein 43)
- GINS2 (GINS complex subunit 2)
- GJA1 (gap junction protein alpha 1)
- GOLGA8A (golgin A8 family member A)
- GPM6B (glycoprotein M6B)
- GRWD1 (glutamate rich WD repeat containing 1)
- HADH (hydroxyacyl-CoA dehydrogenase)
- HAUS7 (HAUS augmin like complex subunit 7)
- HLA-DQA1 (major histocompatibility complex, class II, DQ alpha 1)
- HLA-DQB1 (major histocompatibility complex, class II, DQ beta 1)
- HMGCS2 (3-hydroxy-3-methylglutaryl-CoA synthase 2)
- HOPX (HOP homeobox)
- ICAM3 (intercellular adhesion molecule 3)
- ID1 (inhibitor of DNA binding 1)
- ID3 (inhibitor of DNA binding 3)
- IFRD2 (interferon related developmental regulator 2)
- IGHM (immunoglobulin heavy constant mu)
- INPP4B (inositol polyphosphate-4-phosphatase type II B)
- JCHAIN (joining chain of multimeric IgA and IgM)
- LAGE3 (L antigen family member 3)
- LOXL1 (lysyl oxidase like 1)
- LRRC17 (leucine rich repeat containing 17)
- LSP1 (lymphocyte specific protein 1)
- MARCKS (myristoylated alanine rich protein kinase C substrate)
- MBP (myelin basic protein)
- MCM3 (minichromosome maintenance complex component 3)
- MPZL2 (myelin protein zero like 2)
- MX1 (MX dynamin like GTPase 1)
- MYC (MYC proto-oncogene, bHLH transcription factor)
- NAA10 (N-alpha-acetyltransferase 10, NatA catalytic subunit)
- NEFL (neurofilament light chain)
- NELL2 (neural EGFL like 2)
- NOP56 (NOP56 ribonucleoprotein)
- NREP (neuronal regeneration related protein)
- NRIP1 (nuclear receptor interacting protein 1)
- NXT1 (nuclear transport factor 2 like export factor 1)
- P2RX5 (purinergic receptor P2X 5)
- PAFAH1B3 (platelet activating factor acetylhydrolase 1b catalytic subunit 3)
- PDLIM1 (PDZ and LIM domain 1)
- PHLDA1 (pleckstrin homology like domain family A member 1)
- PIM1 (Pim-1 proto-oncogene, serine/threonine kinase)
- PLAC8 (placenta associated 8)
- PLEK2 (pleckstrin 2)
- PLS3 (plastin 3)
- PLXNC1 (plexin C1)
- POLE3 (DNA polymerase epsilon 3, accessory subunit)
- POLR1G (RNA polymerase I subunit G)
- POLR2E (RNA polymerase II, I and III subunit E)
- PPIF (peptidylprolyl isomerase F)
- PPRC1 (PPARG related coactivator 1)
- PRIM1 (DNA primase subunit 1)
- PRSS23 (serine protease 23)
- PSENEN (presenilin enhancer, gamma-secretase subunit)
- PTPRZ1 (protein tyrosine phosphatase receptor type Z1)
- PXMP2 (peroxisomal membrane protein 2)
- PYCR1 (pyrroline-5-carboxylate reductase 1)
- PYGL (glycogen phosphorylase L)
- RCAN1 (regulator of calcineurin 1)
- RFC2 (replication factor C subunit 2)
- RGS4 (regulator of G protein signaling 4)
- RPL10 (ribosomal protein L10)
- RPP40 (ribonuclease P/MRP subunit p40)
- RRS1 (regulator of ribosome synthesis 1)
- S100A2 (S100 calcium binding protein A2)
- S100A9 (S100 calcium binding protein A9)
- SCGB2A2 (secretoglobin family 2A member 2)
- SCO2 (synthesis of cytochrome C oxidase 2)
- SDC1 (syndecan 1)
- SERPINE2 (serpin family E member 2)
- SETD6 (SET domain containing 6, protein lysine methyltransferase)
- SHC1 (SHC adaptor protein 1)
- SMAD1 (SMAD family member 1)
- SRM (spermidine synthase)
- SRSF7 (serine and arginine rich splicing factor 7)
- THAP11 (THAP domain containing 11)
- THY1 (Thy-1 cell surface antigen)
- TIAM1 (TIAM Rac1 associated GEF 1)
- TLCD3A (TLC domain containing 3A)
- TMEM109 (transmembrane protein 109)
- TNC (tenascin C)
- TSEN2 (tRNA splicing endonuclease subunit 2)
- TUBG1 (tubulin gamma 1)
- XIST (X inactive specific transcript)
